Gene set: Anti-Inflammatory Indoleacrylic Acid Ia GSE98884 1
Species: Homo sapiens
Database: Enrichr library RNAseq Automatic GEO Signatures Human
Study: GSE98884
Set type: genes differentially expressed between conditions of a GEO RNA-seq study

Up-regulated or higher (250):
AACS, ABHD18, ABI2, AC004813.1, AC006011.4, AC007347.1, AC073065.3, AC093642.5, AC111200.2, AC131263.1, ACTG1P17, ADAM32, ADGRA3, AGBL4, AGO4, AKR1B15, AKR7L, AL023875.1, AL353898.1, AL354828.1, AL645728.1, ANKRD18EP, ANKRD40, ANKRD52, ARPC4-TTLL3,
ARSK, ART4, ASTN2, ATG10, ATXN2L, BAP1, BDH1, BEST1, BLOC1S6, BMAL2, BRD2, CA5A, CAPN10, CATSPERG, CCDC144A, CCDC157, CCDC186, CDH10, CDH13, CDH18, CDKL5, CENPI, CEP112, CEP78, CEP89,
CERCAM, CFAP54, CHRNB4, CIART, CICP27, CLBA1, CLK4, CNBD2, COG1, COL27A1, CYBRD1, CYP1A1, CYP27C1, DCAF10, DHX33, DIPK2A, DNAJC22, DPF2, DPYSL5, DUSP28, EEF1B2P3, EGFL8, EHF, ELOCP33, ENAH,
EPHB4, EPS8, ERG28, ETS2, FAM227A, FAM241A, FBXO43, FGFR1, FRRS1L, FRY, GABARAPL1, GATC, GCLC, GCNA, GPALPP1, GPRC5A, HERC2P8, HMGA1, HMOX1, HS3ST2, HSD11B1L, HSPA2, ICA1, INPP5F, IQCN,
IREB2, IRS2, ITPR1, KCNJ5, KCNMB1, KCTD7, KLHL11, KRABD5, LA16C-431H6.6, LINC01347, LIX1L, LRP6, LRRC74B, LRTOMT, LTBR, LY6G5B, LY6G5C, MAB21L3, MADD, MAPK1IP1L, MDC1, METTL25B, MICAL2, MIPOL1, MOGAT3,
MOK, MORN4, MRPS17P1, MSL1, MTND1P10, NAA60, NBPF14, NBPF19, NBPF3, NEDD4, NEGR1, NHLRC2, NMB, NPHP3, NPHS1, NPIPA7, NUGGC, OR1AB1P, PABPC1L, PANK1, PARP6, PDZD7, PGRMC2, PHLDB1, PIF1,
PIK3R3, PINLYP, PLA2G12A, PLA2G6, PLEKHM1, PLEKHM1P1, PLLP, POFUT3, POLI, POLR2J3, PPIF, PRDM16, PRXL2C, PSMD10P2, PSPC1, PTK7, RASAL1, RBM39, RDH13, RDH16, RERG, REXO1L1P, RGS17, RNF125, RNF24,
RP1-283E3.4, RP11-134F2.8, RP11-339B9.1, RP11-425L10.1, RP11-568K15.1, RP11-586D19.1, RP11-77H9.1, RP1L1, RP5-1198O20.5, RPL32P3, RPS6P20, S1PR3, SAMD4B, SLX4IP, SMIM31, SORBS2, SP3, SPC25, SRARP, SRGAP2, SULT1B1, TACC2, TAF5L, TBC1D10B, TBC1D27P,
TBC1D30, TBC1D8B, TCEANC2, TCF7L1, TERB1, TFE3, TINCR, TIPARP, TMEM119, TMEM182, TMEM239, TMEM45A, TMEM67, TMEM91, TMEM98, TOGARAM2, TOM1L2, TOMM40L, TRAPPC14, TRPM4, TSC2, TTLL7, UBXN2A, VAPB, VWCE,
WDPCP, WDR17, WDR90, XKR9, XRCC3, YY1AP1, ZBTB40, ZDHHC15, ZFP69B, ZFYVE26, ZNF234, ZNF321P, ZNF383, ZNF441, ZNF585B, ZNF609, ZNF616, ZNF684, ZNF692, ZNF75A, ZNF829, ZNF841, ZNF844, ZNF85, ZNG1F

Down-regulated or lower (250):
HSD11B1, SFXN4, RPS7P11, ELL3, ATP5ME, MRC1, SRSF7, ARIH2OS, HAS1, ATP1B1, ECSIT, CCDC174, CD14, PDCL3, ARMCX5, GNPAT, C4orf46, WDR25, RPUSD2, TMEM176A, PSTPIP2, CCS, CMC1, PRKCI, ADAT1,
GLOD4, GNB2, PRDX4, ALDH3B1, AL513122.2, FSCN1, CTDSP1, ZNF155, PUS3, PHPT1, MS4A7, SURF2, GRAMD1A, CD276, DCTPP1, RWDD1, CCDC91, CLEC4E, FAM114A1, CNNM2, CCL17, SLC25A20, HIKESHI, NAALADL1, LILRB4,
RUBCNL, CPQ, MLKL, RNF166, TGS1, TOMM22, SNRPF, GSDMD, ANAPC11, PSEN2, BPGM, CTSH, IMMP2L, ATOSB, LAS1L, SLC27A3, NOSIP, MT1E, BZW2, ATF5, TBC1D4, ENG, SLC39A1, PLGRKT, TNFAIP2,
NSMCE1, FCRLA, GTPBP6, ALKBH3, MRPL1, BANP, TLR8, EXOSC9, ERI3, GEMIN7, TECPR2, CAPN1, GABRB3, SLC25A14, ITGB8, SLC2A6, PTGES2, ESD, CYBB, SGSM3, NFKBIE, NDUFB11, HPRT1, SLC7A7, SRI,
S1PR4, KATNA1, C1orf122, MICOS10, SWAP70, NAPSB, AGTRAP, ADAP1, NUP37, FCER2, MFSD1, CTNNBL1, MBTPS1, LILRA1, FUT7, APOO, NDUFA11, SIGLEC7, MRPL17, UQCC3, AGK, LYN, AHCYL2, ABL1, PPBP,
PPA1, CETN2, TNS2, GPAA1, COPS6, MT1G, RPL32P29, NMRK1, PF4, TNFSF13, MCOLN2, C18ORF21, BARD1, SELENOH, SLC4A2, MT1X, WDR11, ETV3L, LRRC25, LMLN, MAF, DNAJC4, ACO1, DPEP2, TEN1,
SIGIRR, MPEG1, SLC16A3, FPR2, CXCL16, NDUFB8, KMO, NAA38, NDUFB5, CXCL1, RDX, MT1F, DNAAF5, MTERF1, TBC1D9, MRPS21, LILRB3, FPR1, GPR171, NADK, ST7, TNFRSF18, P2RY14, RABEP2, TIMCC,
GRN, SERPINB1, EIF2D, GALNT1, TTC1, MRPL23, RPL41P2, RRAS, GLUL, TIMM10, TMEM161A, SIGLEC5, CCDC124, PPA2, H4C3, FASTKD3, FLOT2, C3AR1, IL4I1, TCTN3, ATP5PF, IKBKGP1, SYK, FUOM, AIMP1,
LILRB1, DMXL2, CPM, RASSF4, BOLA2B, AHCY, PNKP, HRH2, CAPG, B4GAT1, DHX16, CYB561D2, TMEM79, SPIN2B, ACSL1, CH507-42P11.8, RP11-705C15.2, RAB31, TRIB1, UQCRQ, COX7A2, NLRP3, ALDH1A2, HLA-DPA1, PARL,
RBM47, IFT43, VPS37C, MTX1, HCK, ERCC8, SLAMF8, RAB13, ZNF277, PILRA, PKIG, HPSE, FASLG, CTC-484M2.1, PIK3R1, PIK3AP1, ABCD3, MCEMP1, MRPS11, MATK, DEFA1B, RNASE6, HRAS, NUDT15, PSTPIP1
